# schizophrenia DOID-5419 human GSE27383 sample 548

Organism: Homo sapiens
Source: Enrichr library Disease Perturbations from GEO
Set type: genes differentially expressed in disease samples or models against controls
Resource: http://www.ncbi.nlm.nih.gov/geo/

Up-regulated or higher (284):
AHSP, LOC100289251, FLJ41757, PIM3, CENPK, SAXO1, RUMY4, DLGAP5, ILF3-DT, NAPSB, ZNF883, TRGV3, PSPH, SELENBP1, SWAP70, GPR160, OLFM4, CRYZ, GPR15, RPS23, IGK, ATP1B1, GTF2I, OSM, SAMSN1,
GASK1B, IGHD, SLC4A1, ZNG1A, TDRD9, LOC100506312, LOC100288781, SCD5, CDCA7L, TMEM121B, NEAT1, JAM3, ADM, P2RY6, SLC24A3, SHCBP1, SLC25A37, CXCL2, BABAM2-AS1, YOD1, ACSL1, MXD1, UAP1L1, CD84, PKHD1L1,
FOLR3, RUBCNL, ALDH1L1-AS2, POLE2, NCAPG2, IGKV1OR2-108, ASGR2, SMAD1, IGLJ3, TTC32, BSN-DT, CRYM, TLR2, HBD, LOC100996286, FCGR1BP, IGHV4-31, CCR10, GAS6-AS1, LOC286087, ZNF667, PLA2G4C, LOC652493, SGMS1, CPA4,
EGR3, CTSK, CMTM2, CENPW, UBE2J1, REEP1, SLITRK4, LOC100133862, KCNMB3, COL18A1, CCR4, IGLV1-36, ALAS2, NR4A2, TNFRSF10C, FFAR2, PRELID3B, HCAR3, ATP7A, ARL4A, SOCS3, KCNH8, PRSS21, OR2A9P, IGLV2-11,
MILR1, RAB34, APOBEC3B, GYPB, KIR2DS3, ZG16B, CD180, COLEC11, LY6G6C, BCL2A1, CXCL8, EPS8, CYP2S1, TCL1B, DEPDC7, NRIP3, FCGR1CP, NFYC-AS1, TM6SF1, HEMGN, SIGLEC16, ST20, PCGF3, CDC42EP3, PIGZ,
C3AR1, GLDC, HERC2P9, HRH4, P2RY14, ASH1L-AS1, CR1L, MIR23AHG, HBM, CLEC10A, LINC01215, TRGV5, PI3, ARL15, BIK, NUSAP1, GK3, LOC158402, POLR2J3, ANO5, NDUFV2-AS1, CLC, LGALS2, NRG1, SPINK2,
LINC00537, MALAT1, ARHGAP10, OLFM1, FPR2, GCSAML, MANSC1, RRAGD, TCEAL4, BACE2, NQO2, STEAP4, DSP, VSIG4, CHRNA7, TRBV27, LOC100134445, LRRN3, KIR2DL4, HDC, BCL6, LOC100287927, BANK1, CDC20, IGL,
CD83, MS4A2, LY96, RBPMS2, DDX17, SIPA1L2, IGKC, GNG10, MMP9, PLP2, ZNF667-AS1, RHOXF2B, USP6NL, GPRC5D, ZNG1F, DBN1, EPHX2, C1QB, IGKV1D-8, EGR2, COCH, RASA4, KRT23, CCR9, SLC22A4,
CYFIP1, CLEC2D, PTGS2, CRYBB2, G0S2, XK, UGT2B17, CFD, HPGDS, C5AR2, CPVL, IK, NFXL1, LINC00963, KIR3DS1, IL24, PHGDH, PRKXP1, CTSG, FHL3, MIAT, SHTN1, LOC100506935, SLC46A2, NTAQ1,
GLB1L, FKBP1B, CLEC5A, TNNT1, CA1, NME7, LOC100506090, CYP27A1, LINC00926, FKBP9, PALM2AKAP2, SGK1, TENT5C, MEFV, TRBV24-1, MIR21, H1-0, EML6, DDX43, ZNF630, ARL16, FCGR2C, COL9A3, TOX2, RHEX,
LIN7A, EPB42, CRIP2, IGLV1-40, LYZ, PAN3-AS1, CRISP3, CREB5, ANXA3, C9orf72, ZNF711, VSIG10L, AMFR, KIF11, TNFRSF17, LOC100505956, DSC2, NEBL, MS4A3, FAR2, C1QC, IGHG2, MYL9, ATP23, HPGD,
GJB6, TUBA1A, CPA3, MIRLET7D, TCEAL3, LAMP3, LINC01094, DYNLT2B, LOC100510692

Down-regulated or lower (315):
CST7, MAD1L1, CD40LG, ANKRD22, MICU3, H2AC8, CPNE1, GNG2, SERPINB2, FCRLB, GALNT6, SPATC1L, UPK3A, RTP4, LINC02915, LINC00968, GRIK1-AS1, VNN1, PDZK1IP1, C12orf60, LINC00996, MAP1S, NCR3, CLIC2, LOC100288152,
ZP3, MLC1, LOC285835, DNAJB4, PVRIG, TNFRSF9, PTPN4, CENPU, LINC01002, S100P, FLJ00290, AQP10, FHIP1B, ECE1, ZNF600, WARS1, CACNA2D3, LOC100507492, AKR1C2, GZMB, TIGIT, XCL1, SCARNA2, OSBPL5, GBP3,
TMEM140, CLEC4G, OLIG1, CMKLR1, TMEM176A, SCGB3A1, TAFA1, PML, CXCR6, PLPP6, COL6A2, PDK4, PLCH2, PRTN3, PTGDR, DHRS3, THAP9-AS1, TMEFF1, CLEC2B, TGFBR3, CORT, PYHIN1, SULF2, DDIT4, LOC100233156,
POMZP3, P2RY2, SLC16A4, FLT3, ENPP5, IFIT1, PNMA8A, LRMDA, LOC100287529, CEP19, NMUR1, AKR1C3, CEP72, HCP5, SERPINF2, SIRPB2, WDR86-AS1, LOC285812, JUP, HES4, IL2RB, ZNF418, CHST2, KLHDC8B, CLEC4D,
IER3, CISD1, FASLG, CPA5, LOC101927151, LAP3, CPAMD8, FLVCR1-DT, DEFA3, ZNF850, STX19, CDC42EP2, LOC100128416, TOGARAM2, IL18R1, ADISSP, NLRP2, SZT2, CXCL10, PRSS23, SETD9, DSC1, GNGT2, LOC100509703, TIMM10,
LOC283357, ZIK1, DIP2A, POMGNT2, TMEM185AP1, LDOC1, TMEM45A, IRF9, TTC9C, LOC389834, SLFN13, PLA2G4A, PPP4R3C, LOC100288507, GNAL, RYR1, PDGFRB, ALDH1A1, CDK5R1, ICAM4, RIMBP3C, HDDC2, SMA4, ZBTB6, NCR1,
PUS7, DDX11L2, BEGAIN, KLRF1, GPR18, NID1, TYMP, COLQ, TRANK1, ITM2A, SH2D1B, MICB, PRKCH, CEP76, FAM224B, C19orf33, ZNF501, LOC100507168, ERMP1, PGAP6, ADGRD1, GPM6A, IRF1, LXN, METTL21A,
ERAP2, TBX21, POFUT4, RNASE3, LOC100510495, IL21R, YPEL1, GUSBP15, MRPL53, EPR1, ZBTB16, AGAP4, LOC100132741, CDKN1C, YBEY, ELOVL4, TRIM21, TMEM176B, CNTNAP2, MARCO, HLA-DRB5, CD300LF, CD226, ZNF649, B4GALT6,
RAVER2, CA2, LOC100506014, CCL4, ST14, RHOBTB3, PLEKHF1, ZNF200, ZNF542P, KL, FAM81B, PAX8-AS1, ZNF876P, LAX1, NKIRAS1, AIM2, TKTL1, ICAM2, LAIR2, HLA-DQB1, FBXO31, TNIP3, LOC100134822, NT5C3B, ZNF823,
S1PR5, METTL2B, CD160, METRNL, MAGEB18, GPR171, PTGDS, USP32P2, LOC284009, HLA-DPA1, HSPA1B, PTPRN2, RBP7, PVALB, SOS1-IT1, STAT4, PRF1, MMP23B, TEKT4P2, CCDC9B, ASCL2, WDR5B, ANKS1A, ANKRD46, ABI3,
SMIM5, LOC100507307, RANGAP1, LIPT1, LINC00954, HLA-DRB4, KRT5, LINC00847, SMAD7, ZNF431, KLRB1, CLIC3, TPBG, VSTM1, USF1, ITPKC, AKAP5, BBS2, TMEM255A, FAAH, RCN1, CEP78, NME8, SLA, SH2D2A,
FCRL5, TNFSF14, ALKAL2, CUTALP, BBS12, CYB5D2, ANKRD20A11P, TRPM4, RPL23AP7, CHST13, AFAP1, APOL3, ZNF304, ZNF439, ADAMTS1, IL18RAP, SPON2, ADAMTS9-AS1, COLEC12, ZNF222, APOBEC3A, LPAR5, ASTE1, FOSL2, SIRAL2,
BEX2, ANKRD20A9P, COL5A2, MIR570HG, PLA2G7, DUSP10, ALOX15B, AS3MT, MGC16275, MTLN, KIAA1659, CD7, GZMH, LOC100505656, PARS2

Study: GSE27383
